# Cell-essential genes in MDA-MB-231

Organism: Homo sapiens
Source: BioGRID ORCS
Library: Human CRISPR Library v.1.1 (CRISPRn, knockout, Cas9)
Format: Pool, negative selection
Genes scored: 17995
Analysis: BAGEL
Hit criterion: Score.1 (Bayes Factor) > 0.0
Study: Behan FM (2019), PMID 30971826

Genes with a Scaled Bayesian Factor (BF) greater than 0 were identified as fitness genes (hits) for this cell line in this CRISPR screen. The modified BAGEL analysis computed gene-level BFs by the sgRNAs by averaging them instead of summing them. A 5% FDR threshold was used.

Hits (1459):
NAA38, H2BC7, RSL24D1, RGPD6, SNRPE, PHB2, CIAO3, THOC2, NOP16, ESPL1, PPP2CA, FARSB, RPL13, WDR33, POLR2K, RPS15, PUF60, CCNK, ATP6V1A, POLR3B, GINS1, NARS1, SEC61G, POLR2F, ORC6,
BANF1, RPLP1, SF1, ATP6V0C, MAGOH, YRDC, PSMC4, LRR1, RPAP1, PSMB3, SRP54, RPL27A, ATP6V1B2, SF3B6, SBDS, GINS4, CDC23, SPC24, SRP19, HSPA9, POLR2G, NSF, SEC61A1, CDK1, ANAPC10,
RPL8, SNRPD1, RPS11, NEDD1, POLR2A, EIF4A3, CSE1L, LSM7, SF3B3, MARS1, RPA3, IMP3, VPS28, GTPBP4, RBX1, SNRPB2, PSMD11, RPS4X, RRN3, XAB2, WEE1, UBL5, UBA52, POLR1F, SRSF3,
SNRPG, SNRPD3, SNRPA1, SARS1, RRM1, RPS8, RPS7, RPS3, RPS28, RPS23, RPS21, RPS19, RPS15A, RPS14, RPS12, RPL7, RPL5, RPL34, RPL31, RPL3, RPL26, RPL21, RPL17, RPL15, RPL12,
RPA1, RAN, PSMA6, PSMA3, PSMA2, PRPF38A, PRPF19, PPIAL4G, PHF5A, PCBP2, NPIPA5, SNU13, MAK16, LSM3, LSM2, HMGCS1, H2BC15, FAM86B1, ERH, EIF1AX, DHDDS, CKAP5, CDC27, BCL2L2-PABPN1, ATP2A2,
SF3B5, UBE2I, PCNA, RPS29, CTDP1, PAFAH1B1, NAA50, H2BC9, GINS2, RPS5, CDK9, ARL2, COPB1, NUP160, WDR73, PPAN, DDX54, ARIH1, NAMPT, MAD2L1, MFAP1, SNAPC1, RUVBL2, POLD1, HEATR1,
WDR70, CCT8, EEF2, CRNKL1, PRELID1, FAU, SPC25, RPL19, SART3, POLR3A, RANGAP1, HINFP, SNAPC5, CDT1, SMU1, ACTR10, INTS9, RPL11, CDC16, MED6, TRMT112, TCP1, EIF3D, RPL23A, GTF2B,
MCM7, SRSF2, HNRNPL, RPL23, GTF2E2, KAT8, RCC1, RPL24, POLR2C, HNRNPK, CDC20, PSMC3, SNRPF, CDK7, NIP7, CDC7, COPS5, MAT2A, CHMP2A, NUP85, RPL37A, POLR2H, CLP1, PRPF31, HAUS3,
RPL18A, PFDN6, NOP58, NUP50, POLR2B, RPS18, COPZ1, RPL30, EFL1, UBTF, AURKB, WDR75, UBIAD1, RPL13A, SF3A3, AQR, RPL36, XRCC6, PSMB6, CENPK, PRELID3B, VPS25, EIF3B, CDC5L, PRPF8,
RBMX, SEC13, PLK1, PSMA7, RTF2, DDX56, POLR2E, RPS20, DBR1, ALYREF, RPL38, DARS1, SNAPC3, YARS1, CPSF3, RPL22, SEM1, CPSF2, COPB2, SS18L2, PSMB5, YJU2, SLU7, SACM1L, LSM5,
RPSA, MCM2, EIF3G, DYNC1I2, RHOQ, IGBP1, BIRC5, QARS1, INTS11, ISCU, RPL10A, EEF1A1, KIF23, THOC5, SKP1, SNAPC4, AAMP, CENPM, GUK1, SNW1, KARS1, NOP56, MED20, BRF2, HAUS1,
PSMB2, DAD1, NMD3, PPIL2, PHB1, NVL, FBXO5, ACTL6A, WDR43, KIF11, ANKLE2, BUB3, AARS1, SIN3A, NSA2, TSG101, TRAPPC3, LAS1L, CHEK1, SUPT5H, CDC45, PSMB4, MED28, SRSF7, EIF3I,
PAM16, NAPG, DDX41, UFD1, TRNT1, SRBD1, CCT3, MED11, CCT6A, PELO, DYNLRB1, KIN, CDK11A, EIF2B4, MYC, PHAX, HSPA8, GGPS1, ANAPC1, RPL32, RPL6, NCBP2, DSTN, SMC1A, TICRR,
DKC1, PGGT1B, RPL35, VCP, BRAT1, GNL3, GPN2, PSMD3, PPP1R12A, COPS2, HSPE1, RPS16, DHX37, COPS8, EPRS1, RFC4, BUB1, PSMC2, KRTAP5-10, H2BC3, EIF2B5, LSM4, ELL, PRIM1, EIF3F,
CHMP4B, CCNA2, ALDOA, BYSL, SUPT16H, RPS27A, PSMD6, DDB1, DIMT1, PKMYT1, NEDD8, TRAPPC8, DDX47, EIF2S3, MT1E, PMPCB, ATP6V1C1, PRC1, BUD23, MIS12, NPLOC4, SNRNP35, ERVW-1, HAUS6, PRAMEF6,
SNRNP200, GTF2A2, SOD1, GPN1, VCY, LCE1E, SF3B4, ATP6V1E1, CARS1, RAMAC, ATR, LYRM4, EXOSC4, LARS1, EFTUD2, LTO1, RPP38, MCM6, ABCE1, PSMA1, RPA2, RMP64, H3C13, VARS1, COPE,
SF3A2, MTREX, CDC123, XRCC5, COPA, TSR2, ZNF141, CCT4, RFC2, SMG1, GEMIN5, RIOK2, NUDT21, RPL14, DDX49, SNRPD2, PSMD2, BRIX1, UTP4, UFC1, HAUS7, RPLP2, MED14, EIF5B, RPL18,
PAK1IP1, GTF2E1, NOP14, TARS1, PSMB1, TXNL4A, TUT1, POLR2I, SF3A1, U2AF1, PWP2, COPG1, TPT1, GMPS, NCBP1, TONSL, RACK1, PGAM4, RBM17, CDC6, MDN1, POLR3H, NAPA, NAT10, MCM5,
LSG1, RPL35A, POLR2D, PPWD1, IPO13, ISY1, INTS2, CNOT3, POLR2L, EIF1AD, DDOST, RIOK1, SDE2, ACTR2, TTC27, RBBP6, SUPT6H, NUP93, RAD51, GSPT1, RRM2, MCM3AP, UXT, SDAD1, RCL1,
DDX10, EIF2B2, RACGAP1, ZCCHC9, CHMP6, RPS13, RPL4, EIF6, TMA7, GTF3C1, UTP25, BUD31, GMPPB, TOPBP1, SAP30BP, EIF3A, EXOSC6, PRPF38B, CCT2, DDX18, NUBP1, CAD, SSU72, NUP205, U2AF2,
UTP15, ISY1-RAB43, NIFK, NUTF2, UTP11, TOP2A, ANAPC4, UPF1, RPS6, EXOSC9, RUVBL1, RPF1, PPP1CB, FTSJ3, CENPW, VDAC1, SF3B2, RPS9, LUC7L3, USP37, EIF2S2, EIF2B3, DDX3X, PCYT1A, SRSF1,
CPSF4, U2SURP, AATF, MED31, PPP2R1A, YBX1, DHX15, RPF2, TUBGCP2, PSMD14, EIF3CL, DDX5, DHX16, CCNH, TNPO3, SLC4A7, PMPCA, WDR77, SNUPN, RSL1D1, SLC9B1, DHFR, DYNC1H1, FARSA, NUS1,
HAUS2, POLA2, TAF6, TTC1, FCGR1A, TUBA1B, DCTN6, ZNF830, SNAPC2, MEPCE, RBMXL1, RRP7A, TMEM183A, CDC73, PSMB7, EIF2S1, NRF1, POLD2, ARCN1, TTK, GEMIN8, SNRNP25, SPOUT1, PHGR1, LONP1,
CDC42, RPL36A, ORC1, PSMC6, TUBB, ABCB7, CTR9, PGD, CFAP298, NOM1, TPX2, RPL28, DUT, WDR12, PFDN2, RPS2, RFC5, RAE1, RAP1B, TBL3, TFIP11, PES1, TIMM13, NOL6, ARF4,
PSMD12, NOC2L, POLR1B, SDHC, PMF1, AKIRIN2, TRIM49D1, ABT1, NUP155, CRIPTO, PRMT1, TUBA1C, PABPN1, RBBP4, H2BC4, NOL9, SMC4, AKR1B15, PCID2, RFC3, PSMG4, ZNF335, DHX8, H2AC16, SPDL1,
LAMTOR3, TTI2, ANAPC5, ABCF1, TRPM7, POLR1C, CENPC, CHAF1B, PRR13, NSL1, ZNHIT2, RNF113A, SNRNP70, DDX21, EXOSC7, CCNB1, H2BC11, RRP1, GNL2, DDX52, MCM4, PSMG3, DEXI, MED30, SMS,
SMNDC1, POLE, TUBGCP3, POLR3K, SYF2, CCT7, SSX4, DHFR2, UTP20, UBB, SNRPB, SPCS3, RABGGTB, TSLIG1, BOP1, UBE2N, SRP9, H2AC14, ATP6V1G1, PSMD13, UBA1, TMA16, UBE2C, RPL27, RPP21,
PSMD7, CEBPZ, DDX20, ZPR1, EEF1G, RBM28, ETF1, PMF1-BGLAP, KANSL2, DSCR4, PSMD1, CFAP20, RPS24, ADSS2, FSAF1, POLE2, KRTAP5-6, RRS1, DHX36, BCCIP, GTF2H1, ATP6AP2, MED27, GTF3C3, NUP88,
TRIM49, NDUFC2-KCTD14, NUF2, BRF1, LCE2A, HBS1L, COPS6, NOL12, ZNF285, SRRT, EGR2, PPP1R10, THAP5, TAF1A, MTOR, PLRG1, FPGS, MED17, EXOSC2, H2AC15, GBF1, AMD1, CIAO2B, RBM25, PPP1R2,
HTATSF1, RBBP5, ACTR3, CTAGE9, SSB, IFITM3, NLE1, SKA1, ISG20L2, CENPN, ALG2, PDCD7, CCT5, SRFBP1, TPTE2, FMC1-LUC7L2, LCE1A, GRWD1, MVK, GRPEL1, CNOT7, PSMA4, PRPF40A, ATP6AP1, DSN1,
HMGCR, DNAJC17, SENP6, POLR3E, PGAM1, HMGA1, PDRG1, PSMC5, ZNHIT6, POP5, IPO7, PLK4, HSBP1, ERCC3, NOB1, TAF12, RPL7L1, H3C15, RAD51C, PSMA5, MRPS10, SRP14, TMEM230, XPO1, GTF3A,
GARS1, TERF1, WARS1, USP39, DNAJA3, NUDT4, TIPARP, NUP62, PPP1R8, BANP, OGDH, EIF4E, SRRM1, PREB, KPNB1, ADSL, ENY2, METAP2, MED21, GPS1, MCPH1, HCFC1, KIF18A, FCGR1BP, MED7,
AHCTF1, EBNA1BP2, GABPA, ALG1L1P, POMP, UMPS, SMARCB1, AFG3L2, PSMG1, SAP18, EWSR1, HAUS5, WDR18, ESS2, TOP1, HAUS8, CLTC, CHAF1A, TBC1D3F, CRCT1, ANAPC2, H3C14, TIMELESS, TANGO6, CTCF,
USP10, MED18, NOPCHAP1, KRTAP5-11, RBBP8, GPN3, RHEB, EIF3C, RPS25, TCOF1, DNM2, INTS15, BMS1, ARPC4, NUBP2, ACO2, EIF4A1, UTP6, GPKOW, NOL10, THOC3, CCNC, PGK1, ZNF207, TLK2,
FNTA, ATP6V0D1, NDC80, PRPF18, CRCP, POLR3F, WDR46, IMP4, GAPDH, WDR48, CLSPN, INTS3, THOC1, BTAF1, DDX55, YWHAE, METTL16, CENPI, FAM32A, ATP6V1F, PCBP1, UTP18, PKM, SMARCE1, SLBP,
URB2, TRAPPC5, MED4, METAP1, SYMPK, SRP68, NOL7, DDX46, LSM11, LENG1, RPS10, LGALS9C, UBE2L3, PNO1, PPP1R11, RNGTT, TBCA, UROD, NAA20, NUP214, HAUS4, DBF4, DDX23, DCTN2, DUXA,
KANSL3, NUP133, NUP153, PPIL4, PRPF6, NELFE, WDR36, ATP1A1, MMS19, TAF1, RPAIN, TXN, CIAPIN1, NRBF2, ZNG1A, RBMX2, TRAPPC11, ATP5MG, TPR, ZNF593, INTS4, EIF1, FCF1, URB1, NHP2,
WDR7, PNN, MCM3, SLC35B1, ATP6V1H, CTPS1, STX18, ICE1, MCM10, RNF8, CINP, MRPL34, SMC5, DPPA3, MED26, COPS4, BRD4, ZNF730, RBM42, RPS19BP1, LTV1, NPM1, CENPE, IK, RARS1,
EIF5, NCAPG, SMC3, LCE1F, NGDN, GTF3C4, GPX4, RAB7A, CDCA8, USPL1, ATP6V1D, SREK1IP1, XRN2, PSMC1, MAX, SAMM50, MT1H, WDR1, UBE2M, TUBGCP6, MTBP, WDR82, MRPL10, BUB1B, UGT1A6,
DDX27, GTF2H2C, DDX24, DEFB128, DTYMK, POM121C, TGS1, PAF1, HMGN5, CACTIN, FBL, NCAPH, RTEL1, RPL7A, POLD3, AHCY, CMTR1, CDC37, FITM2, ALG11, NOLC1, TCEAL7, RRP12, NFYA, TUBG1,
USP12, POP7, ATP5MF, BDP1, KRR1, SMG5, SSRP1, PRMT5, GTF3C2, UQCRFS1, TSR1, TOMM22, NDUFB3, EXOSC3, UPF2, IDH3A, SLC25A38, FBLIM1, LDHA, INCENP, DNAJC8, RAD1, EIF4G2, RPP14, PA2G4,
PISD, RRP15, FOSL1, UBE2V1, TRMT11, CIAO1, BCAP31, MT1B, NELFA, RPP30, CHERP, RPL37, MRPL36, RFPL4A, GEMIN6, RNF20, USP36, CELSR2, DDX11, RABGGTA, HSCB, EIF4G1, AP2S1, ZCCHC10, RCN1,
TOMM20, RPTOR, PRP4K, TBCB, GEMIN7, ARPC3, EXOSC8, SART1, NDOR1, SGO1, NFYC, TFRC, TMX2, POTEJ, DHX38, WBP11, HYPK, HNRNPF, MPHOSPH10, PFDN5, BOLA3, NAA10, SFPQ, FDX2, YWHAZ,
KNL1, HNRNPH1, CEND1, GGTLC1, URI1, USP1, RBM19, SRSF10, ZC3H8, ZNF658, EIF5A, COX17, NKAP, TEX10, NUP58, RAD17, PPAN-P2RY11, CMC1, AURKA, LCE2C, KRTAP9-4, KANSL1, PTBP1, BNIP3, INTS14,
SPDYE1, RTF1, CPSF1, DNAJA1, TUBGCP5, 729574, ZNF486, MZT1, LCE2D, ZNG1C, DDX1, IPO11, BRD7, CHMP3, ZNF143, YAE1, UBA2, CIMAP3, NOP53, YKT6, BCLAF1, CMPK1, C18orf32, ANLN, SKIC8,
KRTAP5-1, ASH2L, KXD1, POLR1A, SCG5, TIPIN, INTS5, ATP6V0B, TOP3A, SNRNP27, RPLP0, PFN1, ELAC2, GOSR2, CHCHD4, MRPS21, PERP, CDC40, UBE2D3, ZNF622, CDS2, SHLD2, WDR5, SUGP1, PTMS,
PTTG1, TBCD, H2AC6, C9orf78, ZNF574, MCRS1, GNAQ, RPL36AL, HSP90B1, RBM22, VCX2, HNRNPC, NDUFS5, PHF10, CTNNBL1, FNTB, RBM7, NOP9, COX20, LYRM7, GTF2F2, VDAC2, NEK2, DHX9, POLR3C,
ACSL4, IFNL2, GNL3L, SNRPC, SELENOK, CAPZB, ALG14, STIL, CPSF6, ECT2, GOLGA6A, DHX33, RNPC3, POLR1H, PPP3CB, UBR4, PPP1R14B, ARGLU1, H2BC13, COX6A1, EIF2B1, TMEM258, YTHDC1, DLST, POLR3D,
GTF2H2, RMP24, CFL1, PROS1, CKS2, NUDC, CUL1, PDSS1, C12orf75, BCL2L1, BRD8, EXOG, DDX6, MAD2L1BP, CEP57L1, GYG1, UQCRH, RNMT, MYH9, RPE, BCAS2, EIF1AY, RNPS1, MYBBP1A, ANAPC11,
MICOS10, ACTG1, SLC39A10, C1GALT1, TRIM38, ZNF492, GOT2, RBM14, PSMD4, UBE2G2, PWP1, CDK12, UQCRC2, TXNL4B, KRTAP12-4, RAB1B, TRRAP, ZBTB11, PLEKHM1, CSNK2B, CHPT1, SARNP, SCFD1, TAF1C, LENG8,
SPCS2, SVBP, TAF1B, TTI1, SBNO1, ATP5MGL, THOC7, NRBP1, AK4, ATP5PD, CCSER1, SNX13, CORT, UBE2NL, SLC25A26, RFC1, RAB6A, H2AZ1, NPAT, EIF5AL1, RBM8A, MRPL45, MT1M, HIKESHI, IARS2,
ELOC, XAGE3, DCTN3, RBM48, VPS37A, OGT, DPCD, DPY30, P2RY10, ATXN10, MAD2L2, YJU2B, PPP1R7, ZBTB35, SIGLEC11, LCE5A, TAF10, TVP23C-CDRT4, DCTN5, POTEM, SKA2, TRIM61, ADHFE1, HNRNPD, EXOSC5,
TUBG2, CENPL, TRAPPC2, CLOCK, PUM3, CLNS1A, NASP, MCMDC2, PIGH, CSNK1A1, CIRSR, STRADB, PHC1, RASA4, AGAP5, PPP2R5C, THAP1, POLR2M, SLC44A5, INTS1, PRPF3, RPRD1B, NUCLEOLIN, SCGB1C1, TOX4,
ABCD3, SLC25A3, DR1, HNRNPM, LAGE3, RBM39, POP4, IGLON5, CRISP1, ILF3, NELFCD, UTP14A, SRPRA, CSTF3, PYROXD1, ATAD5, OSBP, HIGD2A, LSM6, UQCR11, MOCS2, NELFB, EMC3, ANKRD36, SETD1A,
PPP2R3C, GTF3C5, ZNF236, DYNLL1, AP2M1, ACER1, RPAP2, PELP1, ARID4B, NACA, SDHB, PTK2, SLC25A5, DEFB104A, KIF20A, YY1, TACC3, SMC2, FAM91A1, TMEM242, PPP1CC, ABHD17A, TIMM44, GGTLC2, RINT1,
H2BC8, AKTIP, CASTOR3P, ARHGAP11A, ZNF571, GPR160, H2BC5, H3-4, MT1A, ZC3H18, TNFRSF8, INTS8, HJURP, PIP5K1A, ZNF559-ZNF177, YPEL1, GINS3, CCDC59, CUL3, TRIAP1, PDCL2, KRTAP5-8, CENATAC, AFG2A, MPRIP,
DENR, GLTP, COX7B, HNRNPU, AK3, HSPA5, PPA1, COIL, DEFB103B, TSHB, RPAP3, TIMM10, PSG2, ZNF559, ACVR2A, OTOP1, ZNF706, SRSF11, CRIP3, THG1L, UBE2S, PRAMEF5, TIMCC, KMT5A, POLA1,
TOMM40, SFTA2, AP1S2, RWDD4, LIAS, STK24, DRD5, ANXA3, NUP98, WAPL, TBCC, ELOB, RAC1, PRDM10, GSTA5, GABARAP, KRTAP4-11, TGIF2-RAB5IF, PAXBP1, IDI1, WDR3, CD86, ELP4, NCAPG2, H2AC17,
AVPR1A, LRRK2, ECD, PFAS, COX7C, CEP290, SERTM1, NOL11, PARL

Cells: MDA-MB-231 (Breast Adenocarcinoma Cell Line)
Setup: Timecourse, 14 Days
Phenotype: cell proliferation
